Gene list: MCF7 ALISERTIB 10NM 24H
Species: Homo sapiens
Database: Enrichr library Sciplex Drug Perturbation Signatures 2025
Set type: genes differentially expressed after treatment with a drug or compound
Resource: https://jaspar.elixir.no/

Up-regulated or higher (498):
PPP2R5E, TRA2A, KIAA1217, JMJD1C, FHL2, EEF2, COL4A5, ZDHHC7, WAC, SNX13, ESYT2, NEMF, USP22, EHMT1, G2E3, GAK, SOS1, BAG1, RPL31, IMMP2L, NT5C2, SEZ6L2, CAMSAP1, CUL3, PTK2,
PTPN1, UGGT2, SPTBN1, DSTN, SMURF1, MYO10, NELFA, EGR1, TOR1AIP2, ZSWIM6, DCAF4, DTNB, FBXW7, ARHGAP15, FAM174B, MXD1, BTBD1, MKNK2, FOXO1, KRT8, DNAJC13, EZR, DST, NOTCH3, ST3GAL1,
CDPF1, PDE8A, USP3, ZHX2, RPL21, DOP1B, AP4E1, MIDEAS, ADD1, ITGA2, RPL36, CLTC, HPRT1, VEZF1, RPS27, JARID2, MRPL9, ROBO1, UNC13B, ETFA, PGPEP1, TYW1B, NOL10, CLDN3, LRP1B,
MYOF, ETF1, GLI3, HECTD4, TMEM41B, ARID2, KRT81, GLRA3, ATOSA, ADAM17, MAN1A2, RHPN2, CRK, TNFRSF21, SMAD3, AP1S3, MREG, SEC31A, CAMK1D, LAPTM4B, POTEF, NCOA3, TRIQK, PRDX1, STX8,
ARHGDIA, PPM1D, ATAD1, PTPRJ, DCTN4, ARFGEF1, METRN, SLC4A7, MDM2, DOCK6, PSMA2, FOXK1, KPNA2, TMEM181, S100A10, ITGB6, PRAG1, RAB7A, MAP3K13, DENND4C, VAV3, MXD4, SYTL2, YME1L1, SMARCC1,
RAB35, CSTPP1, HAPSTR1, PRKX, PUM1, ITGB1, OSTM1, CCT2, PSEN1, KDM4B, H3-3B, NOS1AP, ANKRD10, SENP5, TRIM26, AFF1, OSTF1, BUD23, SFXN1, SFSWAP, MIPEP, INO80D, SAMD4A, NCOA2, PTPRE,
CTBP2, NAA15, ZNF609, RAD23B, MTCH2, CHLSN, CTNNA1, YWHAG, RABGAP1L, ASTN2, ZNRF2, SMAD2, MTSS1, AGFG1, TEX14, ARIH1, ATP6V0D1, TASOR2, FGF13, CDYL, UGDH, LDLR, KRT80, RNF44, CCNG1,
QRICH1, URB1, MAST4, PHLDA2, HERC4, RPS14, BICD1, RNF19A, DAAM1, TUBA1A, TSEN2, ADCY5, SLC9A1, COXFA4, AHDC1, WWC1, PRICKLE2, PER2, MYH9, N4BP2L2, MZT2A, ZNRF1, CATSPERG, KDM2A, DNAJB6,
BZW2, GDI2, SNX29, MLXIP, NT5DC3, ZFAND3, SESN2, ATP8B1, VGLL4, SULF2, DPP7, ADARB1, CCNL1, CEMIP2, ZKSCAN1, VAV2, LYPD6B, NIBAN2, ABL1, GPR157, RIGI, MAL2, BCAR1, EEIG1, SCFD2,
CLIC4, PRR14L, FBXO11, RNF11, NEBL, PTPN12, CASK, PPP3CA, ENSA, UBE2E1, ASCC3, DDB2, IST1, CDYL2, S100A11, VMP1, TMEM120B, MBD5, ABHD11, UBE4A, ABAT, XKR6, PIK3C2A, UPF2, TOM1L2,
MAPKAPK2, ZMYND8, UBL4A, TBC1D5, ACVR2A, UBA52, CDC37, RIC1, PPP1R1C, VPS37C, TRIO, NAV1, NEK10, SLC6A4, CDC42BPB, CST3, TMSB10, SETD2, ABCC3, EEF2K, UBP1, MAP4, SPTLC2, ANKIB1, LOC102724023,
NHP2, SEPTIN9, DNAAF9, RBM33, GPRC5A, RAB10, ACTG1, EXOC2, INTS6, WIPI2, MCCC2, GTF2H3, PLXNA4, AOPEP, TXNRD1, NRAS, SERPINE1, MYO6, VTA1, DLGAP5, RNPEP, YWHAB, CDK17, SPATS2L, SLC38A10,
RBMS1, GNA12, DOCK4, EFNA5, PPP2R5C, ACTN4, HS6ST3, PLCB1, SDAD1, TPD52L1, KIAA0319L, MGLL, BCL2L1, CDH15, RHOC, CENPF, RNMT, PYGL, BMPR2, CCDC170, ERC2, PODXL, SLC31A1, PITPNB, PTPRK,
CCT4, UBE2E2, MLPH, SYNPO2, RHBDD3, GALNT11, MARCHF5, CLDN4, PTPRG, BCAS3, YWHAZ, CAPZB, ARPC2, GSN, LMNA, ANKS1A, SMTN, SGCG, ITGAV, CSNK1G3, KLF6, PSD3, MB21D2, CTNND2, PHACTR4,
FZR1, B4GALT1, AP1G1, TOP1, MED13, LAMP1, MROH1, TUT7, PALLD, CAMK2D, TFF1, FAM120A, RDX, RPL28, JUP, RPL32, RALGAPB, TPP2, GNB1, ATXN1, SYT1, RAB31, PSME4, WWP1, YTHDF2,
CAMSAP2, DCAF7, VCL, KDM5B, TECPR1, TPM4, ZNF516, COL18A1, ZFP36L2, ABCC1, PIP5K1A, TMPRSS4, YBX3, RHOD, MYO1B, ERRFI1, SGMS1, TIMP3, LOC112694756, PKN2, STK40, RASSF3, CTSD, CNNM2, RBPMS,
MAPKAP1, RPL18, NOXA1, PRPF3, ARF4, EML2, NDUFB7, ABCA12, FOXO3, ABLIM1, RBM47, UVRAG, CUEDC1, VHL, STAG2, CELF1, GDF15, UBE2H, NEDD9, AREG, IER2, COBL, MARK2, FAF1, ITPKC,
RTF1, EIF2AK3, SHANK2, BMERB1, GIPC1, SIPA1L2, TMTC2, ZFP36L1, RAB11FIP1, ADAMTS19, ZNF710, ACER3, MLLT3, SLC39A11, SCYL3, ACYP2, DTNA, ARL15, FBXO22, TJP2, KCNK6, SEC62, INSR, FLNA, APPBP2,
FN1, EXT1, NOTCH2, KCNMA1, IQCB1, FOXP1, SLC25A43, RNF223, ABTB2, TFG, H2AC6, QKI, REV3L, ZNF335, MYL12B, OSBPL10, ATP9A, KLHL28, USP34, CYRIB, KDM7A, MTMR3, CDK8, PHACTR2, PDZRN3,
PAK4, TBC1D22B, PCDHB16, ATP2C1, MAPK1, SPAG9, KDM3B, CUX1, WDR44, RUNX1, TNRC18, DCTN2, OPA3, ATP2A3, MED13L, SBNO1, DDX5, OAZ1, ANKRD17, AP2M1, CASTOR2, SOX4, MACC1

Down-regulated or lower (498):
ABI1, ACACA, ACSL3, ADAR, ADCY1, ADCY9, ADGRL1, ADIPOR2, AGO3, AHNAK, AK1, AMFR, ANK3, ANKRD11, ANKRD12, ANKS1B, ARB2A, ARHGAP11B, ARHGAP35, ARHGAP5, ARHGEF28, ARMC9, ARSG, ASF1B, ASH1L,
ATAD2, ATL2, ATP5MC1, ATRX, ATXN2, BAZ1B, BAZ2B, BCAS4, BCL2, BDP1, BIRC6, BLM, BLVRB, BPTF, BRCA1, BRCA2, BRD2, BRI3BP, BRIP1, BSG, BTBD7, BTRC, CADM1, CAMK2G, CASP8AP2,
CBX5, CCDC186, CCDC47, CCND1, CDK5RAP2, CDKAL1, CDT1, CDV3, CELSR1, CELSR2, CENPB, CENPK, CENPP, CENPU, CEP128, CEP350, CERS2, CGGBP1, CHCHD3, CHD4, CHD6, CHD8, CKAP5, CLN6, CLOCK,
CLSTN2, CMIP, CMSS1, CNKSR3, CNOT1, CNOT10, COX8A, CPT1A, CRABP2, CREBBP, CRYBG1, CSE1L, CTSB, CYB561, CYBA, DARS2, DCDC2, DDAH1, DDHD1, DDX17, DDX3X, DDX6, DEK, DHCR24, DHRS7B,
DHTKD1, DIAPH1, DIAPH3, DIDO1, DNA2, DNAJC1, DNASE2, DOCK7, DRC8, DSCAM, DSG2, DSPP, EAPP, ECE1, EEFSEC, EHBP1, EIF2AK1, EIF2AK2, EIF3A, EIF4G3, ELF2, ELOF1, ELOVL6, ELP2, EMP2,
ENOX2, EPCAM, EPHA4, EPRS1, ERBB3, ERBIN, ESR1, EVL, EXOC6B, EZH2, FANCA, FANCC, FANCI, FANCL, FANCM, FBP1, FBXL17, FDPS, FGD4, FGF12, FLNB, FMN1, FREM2, GALNT6, GAPDH,
GATA3, GATAD2B, GFRA1, GINS2, GLG1, GLUL, GNGT1, GNPTAB, GOLGB1, GPC6, GPHN, GPHRA, GREB1L, GRHL2, GSPT1, GTF2IRD2B, H2AX, H2AZ2, H4C3, HACD2, HACD3, HELLS, HERC2, HIPK1, HIVEP3,
HLA-E, HMGB1, HNRNPR, HNRNPU, HS3ST3A1, HSP90AA1, HSP90AB1, HSP90B1, HSPB1, HSPH1, HUWE1, IDI1, IFI27, IFI6, IFITM3, IGDCC3, IGF1R, ILF3, INTS2, IQGAP1, ITPK1, ITPRID2, KANSL1, KCTD3, KHDC4,
KIF11, KIF13A, KMT2A, KNTC1, KPNA6, KPNB1, KRT19, LAMP2, LARP1, LARP4, LDLRAD4, LGALS3BP, LIN52, LLGL2, LMBR1, LPP, LRBA, LRIF1, LRIG1, LTN1, LUC7L3, MACROD1, MACROD2, MAGED2, MALRD1,
MAVS, MAZ, MBNL1, MCM3, MCM4, MCM6, MCM7, MECOM, MELK, MIS18BP1, MKI67, MKLN1, MLEC, MMS22L, MPHOSPH9, MPP2, MSH2, MSI2, MTA3, MTDH, MUC16, MUSK, MYADM, MYBL1, MYL6,
MYO1D, MYO5B, MYO5C, MYO9B, NAP1L1, NBEA, NCAM2, NCAPD2, NCKAP5, NCOA1, NCOR1, NEDD4, NFATC3, NIN, NIPBL, NPAS3, NPM1, NPNT, NR2F2, NR3C1, NRCAM, NRG3, NRIP1, NSD2, NSD3,
NT5C3A, NUCKS1, NUMA1, NUP107, NUP160, NUP205, NUP214, NUP98, OGA, ORC5, OXR1, P4HB, PA2G4, PABPC1, PAICS, PARD6B, PARP1, PARP6, PBX3, PCBP3, PCGF6, PCLAF, PCNT, PDIA6, PDS5A,
PDS5B, PDXK, PHB1, PHF14, PHF21A, PHIP, PIK3CB, PIK3R1, PIP4K2A, PKM, PKP4, PLOD2, PLXDC2, PMEPA1, POLA2, POLDIP3, POLK, PPCDC, PPDPF, PPM1E, PPM1G, PPM1H, PPP1CA, PPP1R12A, PPP4R3B,
PRC1, PREX1, PRIM2, PRKCA, PRKD1, PRKDC, PRLR, PRRC2C, PTPRF, PUM2, QSER1, R3HDM1, R3HDM2, RAB11FIP3, RABEP1, RAD18, RAD51B, RASSF8, RBBP8, RBM15, RDH11, RERG, RFWD3, RHOBTB3, RNF114,
RNF213, RNF24, ROCK1, ROCK2, RPL13A, RPL14, RPL27, RPL30, RPL38, RPLP0, RPRD2, RPS11, RPS15, RPS17, RPS23, RPS29, RPS3, RPS6, RPS6KA5, RPSA, RRP1B, RSF1, RTN3, SACK1B, SCAF11,
SCAI, SCAMP2, SCAPER, SCD, SCFD1, SCMH1, SCUBE2, SDK1, SERINC3, SERPINA3, SET, SETX, SF3B3, SFPQ, SFTPA2, SIN3A, SIPA1L1, SKA2, SLC1A5, SLC24A3, SLC25A1, SLC38A1, SLC39A6, SLC44A1, SLC4A10,
SLC7A2, SLF1, SLF2, SMARCC2, SMC1A, SMC4, SMC6, SMCHD1, SMIM44, SMYD3, SPG7, SPIDR, SPNS1, SPTSSB, SQLE, SRBD1, SREBF2, SRGAP1, SRGAP2, SRRM2, SRSF10, SSR1, SSR2, STC2, STIL,
STMN1, STT3B, SUCLG2, SUPT16H, SYNE2, SYNGAP1, SYT10, TAF15, TAOK3, TBC1D9, TBL1XR1, TCF12, TCTN3, TEAD1, THBS1, THRAP3, THRB, TM9SF4, TMBIM6, TMCC1, TMED10, TMEM150C, TMEM160, TMEM64, TMPO,
TNK2, TNPO2, TNS3, TOM1L1, TOPBP1, TPM3, TRIM33, TRIM37, TRMT2B, TRPM7, TRPS1, TTLL10, TUBA1B, TUBB, TUBD1, TUBGCP5, TUFM, U2SURP, UBC, UBE3A, UBE3D, UBR4, UGGT1, USP37, VPS13B,
VTI1A, WDHD1, WDR45, WNK1, WWC2, WWOX, XIAP, XPO1, XRCC2, XRCC6, YES1, YIPF4, YWHAE, YY1, ZBTB35, ZC3H4, ZCCHC14, ZFHX3, ZNF106, ZNF292, ZNF367, ZNF714, ZNRF3
